Organism: Homo sapiens
Source: Enrichr library LINCS L1000 Chem Pert
Set type: genes differentially expressed after treatment with a drug or compound
Resource: https://clue.io/

Up-regulated or higher (61):
- ABHD6 (abhydrolase domain containing 6, acylglycerol lipase)
- ADAM17 (ADAM metallopeptidase domain 17)
- AGRN (agrin)
- AKIRIN2-AS1
- AKR1A1 (aldo-keto reductase family 1 member A1)
- AKR7A3 (aldo-keto reductase family 7 member A3)
- ALG12 (ALG12 alpha-1,6-mannosyltransferase)
- ARHGAP26 (Rho GTPase activating protein 26)
- ARHGEF10 (Rho guanine nucleotide exchange factor 10)
- ARHGEF4 (Rho guanine nucleotide exchange factor 4)
- BAHCC1 (BAH domain and coiled-coil containing 1)
- BCL7C (BAF chromatin remodeling complex subunit BCL7C)
- BCLAF1 (BCL2 associated transcription factor 1)
- BIRC5 (baculoviral IAP repeat containing 5)
- C1orf116 (chromosome 1 open reading frame 116)
- CAPN10 (calpain 10)
- CCND2 (cyclin D2)
- CDC42 (cell division cycle 42)
- CEP104 (centrosomal protein 104)
- CHD8 (chromodomain helicase DNA binding protein 8)
- CLDN7 (claudin 7)
- CYP39A1 (cytochrome P450 family 39 subfamily A member 1)
- CYTH1 (cytohesin 1)
- DNAJC22 (DnaJ heat shock protein family (Hsp40) member C22)
- DYRK2 (dual specificity tyrosine phosphorylation regulated kinase 2)
- EDEM3 (ER degradation enhancing alpha-mannosidase like protein 3)
- EFCAB11 (EF-hand calcium binding domain 11)
- EI24 (EI24 autophagy associated transmembrane protein)
- EIF1AX (eukaryotic translation initiation factor 1A X-linked)
- ELF5 (E74 like ETS transcription factor 5)
- ENDOU (endonuclease, poly(U) specific)
- EPAS1 (endothelial PAS domain protein 1)
- H2BC4 (H2B clustered histone 4)
- HEMK1 (HemK methyltransferase 1, mitochondrial release factors N(5)-glutamine)
- HTR3A (5-hydroxytryptamine receptor 3A)
- HTR5A (5-hydroxytryptamine receptor 5A)
- INKA2 (inka box actin regulator 2)
- ISG20 (interferon stimulated exonuclease gene 20)
- ITGB2 (integrin subunit beta 2)
- KDM6A (lysine demethylase 6A)
- KIDINS220 (kinase D interacting substrate 220)
- LSM5 (LSM5 homolog, U6 small nuclear RNA and mRNA degradation associated)
- MAP1A (microtubule associated protein 1A)
- MDN1 (midasin AAA ATPase 1)
- MEAK7 (MTOR associated protein MEAK7)
- NCKAP1 (NCK associated protein 1)
- NPC1 (NPC intracellular cholesterol transporter 1)
- NUP98 (nucleoporin 98 and 96 precursor)
- ODR4 (odr-4 GPCR localization factor homolog)
- PGAM1 (phosphoglycerate mutase 1)
- PNP (purine nucleoside phosphorylase)
- PPP1R3A (protein phosphatase 1 regulatory subunit 3A)
- RAD50 (RAD50 double strand break repair protein)
- SEC61A2 (SEC61 translocon subunit alpha 2)
- SH3BP5 (SH3 domain binding protein 5)
- SYK (spleen associated tyrosine kinase)
- SZRD1 (SUZ RNA binding domain containing 1)
- TAF1A (TATA-box binding protein associated factor, RNA polymerase I subunit A)
- ZNF821 (zinc finger protein 821)
- ZNF83 (zinc finger protein 83)
- ZZEF1 (zinc finger ZZ-type and EF-hand domain containing 1)

Down-regulated or lower (59):
ABCA4, ABCD1, ACTB, ADAMTS7, ADRB2, ALDH3B1, ALDOB, ALDOC, ARTN, BBLN, BCL6, BHMT2, CALCRL, CD3G, CD58, CD6, CD7, CDK4, CDT1, CES3, CLDN11, CLTC, CNOT3, CYP1A1, DECR1,
DHRS12, DKK3, DUSP3, ECPAS, ELOVL6, ETAA1, EXOC7, FOLH1, GABBR2, GAR1, GNPAT, GPD2, GPLD1, GREM1, GRK3, HAUS7, IQGAP1, LRRC41, LSR, MYL9, NAXD, NRIP3, POLD4, PRLH, RAI14,
RBM15B, RTN3, SATB1, SYPL1, TM9SF3, TOPBP1, WASF3, ZNF586, ZNF813

Gene list: CPC006 MCF7 24H-yk 4-279-10.0
